Organism: Homo sapiens
Source: Enrichr library LINCS L1000 Chem Pert
Set type: genes differentially expressed after treatment with a drug or compound
Resource: https://clue.io/

Up-regulated or higher (90):
ABCG1, ACSL5, ADA, AICDA, ALB, ARHGAP12, ARHGAP28, ATP2B1, ATP6V0A2, AXIN1, BATF, BRD3OS, BTF3P11, C2CD2L, C2CD5, C2orf72, CA12, CACTIN, CACYBP, CBFA2T2, CDC14A, CDK6, CHRDL1, CIZ1, CLTA,
DKK3, DLGAP4, DNAJC6, DNAJC9, DPT, DSG2, DSN1, EPRS1, FAM224A, G6PC2, GGA1, GHR, GMNN, GNB5, H3C3, HBS1L, HEBP1, HEMK1, HIGD1B, HLF, HLTF, HRH1, HS2ST1, HUNK, HUS1,
IDUA, IL22RA1, IL27RA, ITCH, ITFG1, ITPR1, LMX1B, LSM14A, MAP7D1, MARS1, MFNG, MLEC, NALF2, NAXD, NOTCH1, NR4A3, NSUN6, NT5C, NUDT7, OAZ2, PDE4DIP, PHKA1, PPFIBP1, PPIE, PROM1,
PTGDR, RPA3, SNCA, SPICE1, TCP11L1, TRIM13, TWF2, ZKSCAN5, ZNF821, ZNF83, ZNF862, ZSCAN5A, ZSWIM1, ZWINT, ZXDB

Down-regulated or lower (68):
AGL, ALDOA, ANGPT2, ANK1, ANKS1A, APEH, ARHGAP19, ARHGAP22, ARHGEF6, ASAP3, ASPH, ATP5MG, ATP5MJ, ATXN10, BCL2, BCR, BICC1, BNC1, C6orf62, CABIN1, CADM4, CAMSAP1, CAPN10, CAPN3, CASP1,
CCKAR, CD3E, CEACAM5, CIB2, CLDN7, CRBN, CYLD, DTNA, EPHA3, ESR1, FAM234B, FGFR2, GATA3, H2AC11, IFNA2, IFT122, IGFBP1, JMJD7, L1CAM, LARP1, MLLT11, NMT1, NPM1, NPY4R, PNLIPRP2,
STAMBP, TBX10, TJP1, TNK2, UBE2A, VIPAS39, ZNF839, ZNF84, ZNF93, ZNHIT1, ZNRF4, ZP2, ZPBP, ZRSR2, ZSCAN12, ZSCAN16, ZYX, ZZEF1

Set: CPC006 SKM1 6H-cay10594-20.0
